Organism: Homo sapiens
Source: Harmonizome dataset Tahoe Therapeutics Tahoe 100M Perturbation Atlas
Set type: drug perturbation
Association: gene-drug perturbation associations by differential expression of gene following drug perturbation
Measurement: gene expression by RNA-seq

Increased expression (100):
PHLDA1, CES1, MCL1, DTNA, MYH9, ITGA2, AGO2, TBC1D22A, RUNX1, ATP13A3, ETS1, MKI67, SOD2, SAMD4A, GPATCH2L, UBA6, CAMTA1, ELL2, KCNMA1, MAP4K4, SRRM2, OGT, RTN4, NGLY1, RASA2,
ATP11A, ZC3H11A, WDR26, HIVEP2, BNIP3L, FAM110C, MSN, LAMA4, IGSF9B, TOP1, TSC22D2, PLEC, EEF2, ARGLU1, PHC3, ANKRD11, CDCP1, ENTPD7, CSNK1E, YEATS2, NPC1, RNF169, FBXL5, USP34, JAM3,
RPL3, PCBP2, HYOU1, KLC1, SLC35F5, CCNG2, ZNF638, SPRED2, GSK3B, BMP6, SIPA1L1, PRELID2, METTL15, SLC6A6, ITPR2, FRY, VEZT, SNX9, PUM2, MYO1B, PYGL, RLIM, DDX6, NFAT5, UHMK1,
RPL4, GPAT3, ZFAND6, HOOK2, LRRC8C, RNF149, B3GNT5, ZNF148, MAST4, KANSL1, WDR49, PTPN12, CUL4A, COG5, COX16, ZFC3H1, TMEM167A, BTAF1, EEF1A1, MAP2K1, ADAM17, RABGEF1, CSGALNACT2, BIRC2, SPCS2

Decreased expression (100):
ERO1A, GAPDH, ASPH, LMO7, PTPRM, CAV1, TMSB10, TXNRD1, CEACAM6, ANXA2, GPRC5A, CD55, CEACAM5, ZMYND8, FNDC3B, PTMA, EGR1, LDHA, ACTG1, ATP1B1, S100A10, LRP1B, AKR1C1, RNF213, HSP90B1,
NDRG1, SLC38A1, THSD4, SEMA4B, IGFBP3, MYOF, GNPDA1, CCND1, IGFBP5, SEMA3C, KRT7, B2M, KRT18, EFNA5, TPT1, CST3, EGFR, PARP14, SLC7A11, LIMCH1, BZW1, STC1, ENO1, AHNAK, HLA-B,
HSP90AA1, MYL12A, ATP2B1, TBC1D8, AGAP1, NCOA3, ABCC3, NCOA7, ARIH1, PHLDB2, SCD, IFI6, LPP, GNAS, TRIM56, PKM, MAML3, CXCL8, FTL, H1-0, RAB27B, TPM4, CPE, FAM13A, HSPA5,
CALM1, DSPP, PARD3, S100A6, EGLN3, PDE8A, AHNAK2, NR4A2, CAV2, GCLC, EZR, SQSTM1, ELF3, KLF5, SP100, MAP3K5, IER3, CUX1, CSGALNACT1, AKAP12, YWHAB, ABCC1, DSG2, KDM3A, S100A11

Gene set: Lopinavir_NCI-H1573
Lopinavir perturbation in NCI-H1573 cell line (Tahoe Therapeutics)
